Organism: Rattus norvegicus
Source: Enrichr library DrugMatrix
Set type: genes differentially expressed in rat or human cells and tissues after a compound
Resource: https://ntp.niehs.nih.gov/drugmatrix/

Up-regulated or higher (227):
Abcb11, Abhd14b, Acaa1b, Acadvl, Acox2, Acp2, Acsm2, Adamts1, Adhfe1, Adi1, Adora1, Akr1d1, Akr7a3, Aldh3a1, Ap2m1, Apoa1, Arhgef7, Asic3, Tat, Atf3, B3GNT1, Bri3, Bsg, Btg2, C5h1orf50,
Ca5a, Cavin3, Ccdc126, Cd14, Ceacam1, Cela1, Ces1c, Cideb, Cisd1, Cnn3, Comt, Copb2, Cops4, Cpb2, Cpq, Cpt1a, Creg1, Ctsl, Cxcl1, Cxhxorf38, Cyb5a, Cyp1a1, Cyp1a2, Cyp1b1, Cyp2a2,
Cyp2c11, Cyp2c6, Cyp3a18, Cyp3a23-3a1, Cyp51, Ddx27, Ddx6, Decr1, Derl1, Dhrs1, Dhrs11, Dmgdh, Uox, Dpys, Dusp5, Ece1, Eef2, Eln, Emc3, Enc1, Enpp2, Ephx2, Erp29, F5, Fabp7,
Fahd2a, Fbxw5, Fmo5, Foxa2, Fzd5, G0s2, Gadd45a, Gars1, Gbe1, Gdf15, Gemin6, Ghdc, Gjb1, Glyatl2, Gnmt, Gnpnat1, Grpel1, Gspt1, Gsta2, Gstm1, Gstp1, Haao, Hacl1, Hadh, Hbs1l,
Herpud1, Hmgcs1, Hmgn1, Hpn, Hrg, Hsd17b2, Hsd3b7, Hspa8, Id2, Idi1, Igfbp2, Insig2, Ivd, Jade1, Jpt2, Klf9, Ldlr, Lias, Macrod1, Mapk14, Mat2b, Mgat1, Mpnd, Mrfap1, Mrps5,
Mst1, Mtarc1, Mtarc2, Naxe, Ndufa5, Ndufb11, Ndufs7, Nedd4, Nfe2l2, Ninj1, Nmt1, Nqo1, Nr1d2, Nr1h3, Nrbp2, Nupr1, Oas1k, Orm1, Osbpl9, Osgep, Pah, Pbld1, Pcp4l1, Perp, Pgap6,
Pggt1b, Pgrmc1, Pigr, Pitpnb, Pkdcc, Plbd2, Plpp3, Pold4, Polr2i, Pon1, Ppcs, Proc, Psmb3, Psmb7, Pxmp4, Rbm8a, Rdh5, Retsat, RGD1564906, RGD1565157, Rnf10, Rnf130, Rps19, Sar1b, Sc5d,
Selenbp1, Serf2, Shmt2, Slc25a10, Slc25a25, Slc25a30, Slc25a33, Slc27a2, Slc38a2, Slc39a4, Slc3a2, Slc4a4, Smc3, Sparc, Spcs3, Stard10, Stbd1, Stmp1, Sult1b1, Dst, Tacr1, Thnsl2, Timm13, Timm8a1, Tln2,
Tmem176a, Tmem205, Tmem223, Tmem50b, Tmt1a, Tsku, Tuba1b, Txnip, Ube2b, Ube4b, Ubqln1, Ugdh, UGT1A6, Ugt2b15, Ung, Urod, Use1, Usp18, Vmp1, Vnn1, Vps51, Vrk3, Xpo1, Xylb, Yipf5,
Ywhah, Zfp36l1

Down-regulated or lower (373):
Psme2, CES5, Mag, Nudt4, Depp1, Creld2, Dhtkd1, Dio1, Akap4, Rps20, Alcam, C4bpa, P4hb, Dpyd, Cfi, Cdh1, Csrp1, Msmo1, Rps17, Fth1, Uqcrh, Tgoln2, Rcl1, Slpi, LOC100910973,
Nit2, Cyp4f6, Cept1, Prelid1, Ephx1, Serpina3n, Anapc11, Aldh3a2, Ugp2, Ppp1r3c, Notch2, Arf4, Lamp1, Tmem135, Nlgn2, Fgb, Ldha, Serpina10, C4bpb, Mlycd, Btf3, Rab11a, Pfdn5, Pyroxd2, Sod1,
Itih4, Amfr, Dynlt3, Atp5po, Pdia5, Smad5, Slco2b1, Sert1, Rdh11, Psma6, Nptxr, Rbm39, Glod5, Tram1, Etfb, Otc, Sypl1, Mpst, Slc37a4, Kcna2, Ctsc, Acaa2, Bach1, Pon2, Tgm2,
Esd, Os9, Pxmp2, Serpina3m, Cd74, Pck1, Ca3, Srd5a1, Prodh2, Sdhb, Pabir1, Gls2, Khk, SULT1C1, Dab2ip, Tpt1, Mrpl28, Wdr83os, Alb, Phb2, Pmvk, LOC685548, Mvd, Eif4a1, Fbxo9,
Ndufb5, Aif1, C3, Tars1, Rpl10a, Ebpl, Gc, Tcp1, RGD1561181, Mif, Nsdhl, Psmb9, Erlin1, Cycs, Banf1, Nsun2, Rrp7a, Akr1a1, Slc40a1, Hnrnpm, Cyp2c22, Nfib, Fabp1, Son, Hal,
Sult1e1, Slc16a1, Npc2, Pdia3, Manf, Calm2, Canx, Gk, Papolb, Slco1a1, Fam162a, Ebp, Tubb5, Apoa2, Pdcd6ip, Ankrd13c, RT1-Da, Carhsp1, Chmp5, Gsap, Ndufb8, Rpl23, Clpx, Mrpl42, Hacd2,
RGD1565889, Mdh2, Cisd3, Sdf2l1, Rpl10, Baat, Cyp2e1, Kank1, Vkorc1, Gstt3, Myh9, Tsc22d1, Tmem97, Cdc50a, Psmb4, Ltap1, Papss2, Timm10, Psma2, Sult2a1, Crem, Npm1, Cox7b, Slc39a8, Msrb1,
Mfsd2a, Acta2, Pttg1ip, Cltc, Cfl1, Cebpa, Hmga2, Fam120a, Znrf1, Akr1c14, Rnls, Dars1, Bola3, Rida, Smpd1, Gsta3, Popdc2, C2, G6pc1, Nme2, Plaat3, Rps15, Rpsa, Tbca, Klkb1,
Acadl, Tmed2, Acly, C9, Enpep, Grhpr, Cxcl12, Rnaset2, Gamt, Tmed7, Echdc2, Hp, Ethe1, Ftcd, Maob, Nrep, Rps10, RT1-DMb, Adh1c, Serpina11, Eci3, Snrnp25, Ivns1abp, Sub1, Plac8,
Pts, Tm9sf2, C1qa, Bkgd, Fbp1, Srsf5, Dnase1l3, Serpind1, Dctpp1, Enpp3, Ubl3, Gnb1, Rarres2, Selenop, Vps29, RGD1309362, Rps11, Serping1, Echs1, Aldh6a1, Rpl6, LOC120101643, Acy1, Cdo1, Smim14,
Fasn, Nr1h4, Rnase4, Glul, Lipc, Apoc1, Rpl32, Nubp1, Mrpl53, Rab5if, Acox1, Yipf1, Hao2, Crym, Hspa5, Cth, Inhbe, Prdx2, Kynu, Srsf11, Pgrmc2, Ran, Rbis, Ndufb10, Eif4g2,
Aspg, Rpl39, Prph, Psme4, Tmed9, Ppa1, Mgst1, Hmg20b, Sult1a1, Sigmar1, LOC120102456, Pgk1, Cbs, Dnajc9, Acsl4, Cul3, Fads1, Bckdhb, Cstb, Isyna1, Osgin1, Spp2, Abca8a, Tmem256, Nipsnap3a,
C1qb, Stmn1, Stac3, Dgat2, Ldhal1, Rbbp7, Uqcrc2, Bmal1, Tmem150a, Eef1b2, Fmo1, Sdhd, Acadm, Lamtor2, Rbp1, Nr0b2, Rpl29, Anpep, Gckr, Hsbp1, Fads2, Cyp7a1, Igfbp3, Itih3, Rnf139,
Pnrc1, Aadat, Acss2, Ola1, Slc25a20, Psmg1, Apcs, Mgat4b, LOC302085, Aadac, Arhgef19, Rps3a, Hspe1, Slc22a7, Abhd2, Asgr2, Lypla1, Pecr, Rps8, Lactb2, C17h6orf62-ps1, Selenof, Serpina3c, Selenow, Atp5mf,
Rcbtb2, Mrps12, Cops9, Psma5, Tyrobp, C1qbp, Chst10, Psmd2, Gabarap, HSD3B, Atp5mc1, Psmb10, Ccl6, Atp5f1a, Gdi2, Map2k5, Scp2, Nomo1, Pacc1, Vdac3, Insyn1, Rps6, Ahcy

Set: Leflunomide-60 mg/kg in Corn Oil-Rat-Liver-1d
